Organism: Homo sapiens
Source: Harmonizome dataset Carcinogenome Chemical Perturbation Carcinogenicity Signatures
Set type: small molecule perturbation
Association: gene-small molecule perturbation associations by differential expression of gene following small molecule perturbation
Measurement: gene expression by L1000 assay

Increased expression (17):
PPARG, NOSIP, SYNGAP1, CCDC85B, TRIM24, RPAP1, CYREN, RBX1, BMP6, RNF111, CLN6, NIF3L1, LYRM1, MRPL17, MCUB, MCUR1, TOPBP1

Decreased expression (45):
ANKRD10, PRPF4, TARBP1, LDHD, TEX10, NPDC1, KRT14, GADD45B, RALGDS, SLC31A1, TLK2, HOXA5, BSPRY, ATP6V1G1, NAMPT, TUFT1, LGALS7B, SLC2A6, CPT1B, MCCC1, GATAD1, PILRB, TSTD2, DOLPP1, FOSL2,
PRKRIP1, INAVA, CDK9, AOPEP, NANS, L2HGDH, FBLN2, AOC1, IFRD1, MRPS10, R3HDM2, HDHD3, MXRA8, PCCA, KIF3A, HCAR3, ZDHHC11B, FNBP1, SUGP2, INSIG1

Set: CRCGN015_MCF10A.TP53.M_24H:D20
coumophos 32.42 um perturbation at 24 h in MCF10A.TP53.M (Carcinogenome)
